BRD-K38984040
Homo sapiens, Harmonizome dataset LINCS L1000 CMAP Chemical Perturbation Consensus Signatures

Set type: small molecule perturbation
Association: gene-small molecule associations by differential expression of gene following small molecule perturbation
Measurement: gene expression by L1000 assay

Increased expression (246):
LRRC20, FARS2, CRYBB3, MRPS31, DDN, GSDMD, SEM1, DTYMK, IBA57, FLRT2, KANK3, HSD11B1, MRPL52, HAAO, SPIDR, RDH14, URM1, FSCN2, HACL2, OXT, C12orf43, KLK14, TTC27, BATF3, VWA7,
PLA2G2E, KCNIP2, PRKCG, SCNN1D, PKD2L1, PSORS1C2, CCT7, DUX4L8, BABAM2, HPD, PITX3, FASTKD2, ACOT8, NEUROG1, C22orf31, LMX1B, LY6G6D, ALG5, RNF126P1, RNF25, MATN3, TULP1, NRL, SOX21, NHP2,
TIPIN, SLC66A2, PARPBP, RBFOX1, CACNA1S, OASL, RABEPK, TGFB3, CHPF, HCG9, EPHA3, ABO, GP9, TIMCC, CDX4, CRYGC, TPSD1, RPIA, GET3, KCMF1, CALY, WNT8B, RNASEH2B, PCDHB13, TSLIG2,
GEMIN6, FGF6, PRDM8, CSF3, POU3F3, AP5S1, GRK1, AIMP2, CHRNB2, PRPH2, ATP5MC1, DRG2, CINP, TACO1, TNFAIP6, ANGEL2, WDR43, MED27, AOC1, TTR, TNNT3, FOXL1, SLC12A4, CENPO, BCL7C,
GTF3A, APOC3, KCNK15, HAPLN2, AGPAT2, FFAR3, ADIRF, NXT1, GBX2, CCDC88C, SLC15A1, MBL1P, CPN2, MMP17, FGF21, S1PR4, IL18BP, HIC1, BORA, NDUFA8, MFAP4, GLT8D2, SLC1A7, GALNT6, TUSC2,
BTNL3, PEAK1, ACVR2A, ABHD8, SCN5A, CD79B, PRMT7, SRPX2, TP53TG5, FZD1, UBL4A, TNFRSF10C, ANKRD2, FRZB, OR3A2, AP3S1, PTGDS, SPC25, KCNQ2, DKK4, ERVMER34-1, DACH1, RMDN1, SDHAF1, TREX2,
SLC68A1, SERPINC1, PRR34, NKX2-8, SST, PCDHB11, CAMKK2, OPA3, TONSL, HOXC8, BTN2A3P, SLC41A3, MFAP2, TUBA8, TAF6L, CBARP, PAX2, GRIN1, FNDC4, HNF4A, F10, PNO1, FKBP1B, IKZF4, SZRD1,
DGCR6L, OR10H1, LFNG, APOA1, ABCA6, GJA8, POFUT1, ACKR3, MRPS18A, COX16, KCNC2, ST20, STMN3, CAVIN3, DKK2, H1-1, VAMP5, MRPL41, CCN4, ROBO4, F11R, GAMT, PUF60, TSSC4, FZD8,
CYP4F2, HBQ1, TMEM106C, TXNL1, XPA, STK11, FKBP14, IL18R1, RARA, GNAT1, MCUR1, LHX5, MCMBP, APOBEC3F, CDX2, NPHS1, NSMF, HS6ST1, CLDN11, BEST1, CEP63, GPAA1, MYO19, IER3IP1, DNASE1L2,
SOWAHC, P3H3, ZMAT4, DSC2, NMRK2, NUDT4, RGS14, FNDC8, CAV3, CDO1, RPL35, PCDHB6, ACTR5, HOXA6, PLXNC1, ACOT9, RFX2, NMUR1, HUS1, KCNH4, TXNDC15

Decreased expression (210):
DNMT1, NBPF10, MBD4, SH3BGRL, DLG3, CWC25, GABBR1, DOCK10, PHKA1, SCUBE3, SERP1, TMEM255A, DGKG, SLC20A2, ZNF281, SCPEP1, CALCOCO2, GOLGA6A, CYLC1, ZNF280A, C2CD3, POLR1HASP, SPG7, SMARCA2, FUT9,
POM121L9P, PICALM, ASTN1, STX4, RBM47, SLC6A16, PTPRF, FAT1, KMO, IDH1, ZDHHC11, PI4KA, ATP1B2, KDM5B, AHSA1, PHC1, PUM1, MFSD6, PKD1P1, ENTREP1, MSN, DDX3X, NEU3, ZNF75D, TYK2,
MANBA, FARP1, MFSD1, EP400, PATJ, ENAH, ZNF227, ATRN, HLA-DQA1, PDE1C, MINAR1, PPP1R9A, CPEB1, RGP1, TPD52L1, ZNF74, SLC1A1, USP24, CPT1A, PDXDC1, ACO1, CYLD, ATP10D, PRPF8, UBXN4,
KIF13A, APLP2, ACAP2, SEC23B, KDM6A, ANKRD11, ERMAP, TESMIN, ZNF23, EXT1, SLITRK2, CFAP44, MLXIP, FKBP4, MCM2, SCAMP1, ZNF654, SIGLEC1, CALCOCO1, LYST, GSDMB, ADAMTS6, PLCH1, ABCG1, RAB6A,
GRAMD1B, RHPN1-AS1, DCT, ZER1, PDE4B, TPTE, JAK1, PACRG, ACACA, CROCCP2, ARNT2, RBM5, ACSM3, MARS1, LOC155060, GSE1, TTLL7, SEC63, OXTR, ZSWIM8, PLEKHB1, UBR2, DENND4A, CLDN7, ARHGEF7,
SLC25A36, DTNA, PEX11A, MIR9-1HG, GABRB1, LRP12, CES3, PHKA2, KTN1, ADCY7, EGF, CLEC4M, NLRP2, HLA-DMA, GCC1, SDCBP, GALNT7, MAOA, MED23, FCGBP, RPS6KB1, HABP2, ANKRD13C-DT, RRAGA, NASP,
LIMCH1, MATCAP2, DENND4C, TJP1, DIP2C, DHX9, CSN1S1, BCAN, NAIP, PABPC1, TPP2, LINC01278, BRD4, OGA, CDH1, SNX13, NPIPA1, ZNF274, DEPTOR, MYO6, BRWD1, LDOC1, ZC3HAV1, GBE1, SLC23A2,
ADAM9, TXNRD1, MGST2, HIPK2, ABCA1, ADAT1, SRSF11, PYCR1, RNPEP, SOAT1, ACADVL, QSOX1, MICALL2, GGA2, ZNF235, TMEM134, ENGASE, NECAP2, IL10RA, YBX1, DGKA, KDM7A, CRKL, KIDINS220, USP9X,
NT5E, POFUT2, UST, COPB2, ALDH9A1, NRXN3, NUPR1, KATNIP, API5, LONP2
